Set: alprostadil-4099
Species: Homo sapiens
Database: Harmonizome dataset CMAP Signatures of Differentially Expressed Genes for Small Molecules
Set type: small molecule perturbation
Association: gene-small molecule associations by differential expression of gene following small molecule perturbation
Measurement: gene expression by microarray

Increased expression (100):
SERPIND1, CYTH3, ZMAT5, LYPD3, SLC2A1, DMBT1, DHRS9, SOX21, ADAM22, GNG7, B4GALT1, FRMD4B, POSTN, CD55, EDIL3, ISG20, PRKCI, SULT2B1, PLK4, RUNDC3A, LAPTM5, DIO2, CCR4, SERPINB3, ATP6V0A4,
ARC, SPRED2, FLT4, DUSP1, GABRR2, NF1, BMP4, SLA, ARNT2, TXNRD3, THBD, CTH, LIG3, PAPPA2, DBNDD1, TM4SF1, NR4A2, INSL4, USP5, AQP3, C22orf46P, ACOX3, RMND5A, RAP2B, KLHL18,
SH3TC1, FLJ11292, ATP8A2, CREM, STC1, CSGALNACT1, RGS4, BMP2, PBX1, SP1, KMT5A, GK, RBMS2, KCNQ3, PTGES, KCTD17, LIPG, SOS2, IL1RN, DIAPH2, IL6, SRSF5, MAP7, SLC39A9, INSR,
MDM4, PTPRU, ARHGEF4, SLC35C1, PHTF2, IL33R, C3, PHF14, TRIM29, DST, GPRC5A, SKP2, TGFB2, HROB, RYR2, IL11, KRT17, PLD2, ABCA2, CXCL2, SCAPER, EPAS1, F9, S100P, AGRP

Decreased expression (99):
- ALB (albumin)
- LENEP (lens epithelial protein)
- FAM186A (family with sequence similarity 186 member A)
- FBXO22 (F-box protein 22)
- PODXL2 (podocalyxin like 2)
- OXCT2 (3-oxoacid CoA-transferase 2)
- KRT15 (keratin 15)
- SLC34A2 (solute carrier family 34 member 2)
- ABCA3 (ATP binding cassette subfamily A member 3)
- ERN2 (endoplasmic reticulum to nucleus signaling 2)
- PBOV1 (prostate and breast cancer overexpressed 1)
- IFNA17 (interferon alpha 17)
- PLA2G1B (phospholipase A2 group IB)
- NOL4 (nucleolar protein 4)
- TUBA3C (tubulin alpha 3c)
- HTR1D (5-hydroxytryptamine receptor 1D)
- SCAI (suppressor of cancer cell invasion)
- CCZ1 (CCZ1 vacuolar protein trafficking and biogenesis associated)
- PCDHGA10 (protocadherin gamma subfamily A, 10)
- ST6GALNAC2 (ST6 N-acetylgalactosaminide alpha-2,6-sialyltransferase 2)
- SCGB2A1 (secretoglobin family 2A member 1)
- ZNF222 (zinc finger protein 222)
- NPPB (natriuretic peptide B)
- ASPHD1 (aspartate beta-hydroxylase domain containing 1)
- GUSBP3 (GUSB pseudogene 3)
- PLBD1 (phospholipase B domain containing 1)
- LINC00260 (long independently transcribed non-coding RNA 260)
- ZNF549 (zinc finger protein 549)
- TSGA10 (testis specific 10)
- CASS4 (Cas scaffold protein family member 4)
- NPIPB15 (nuclear pore complex interacting protein family member B15)
- NLGN1 (neuroligin 1)
- ZNF510 (zinc finger protein 510)
- ZNF767P (zinc finger family member 767, pseudogene)
- CCDC198 (coiled-coil domain containing 198)
- ANKRD7 (ankyrin repeat domain 7)
- EXOC6B (exocyst complex component 6B)
- TCEAL2 (transcription elongation factor A like 2)
- SETD1A (SET domain containing 1A, histone lysine methyltransferase)
- PARP8 (poly(ADP-ribose) polymerase family member 8)
- CPLANE1 (ciliogenesis and planar polarity effector complex subunit 1)
- ZNF749 (zinc finger protein 749)
- TNFSF4 (TNF superfamily member 4)
- TASL (TLR adaptor interacting with endolysosomal SLC15A4)
- CCT6B (chaperonin containing TCP1 subunit 6B)
- OR7E47P (olfactory receptor family 7 subfamily E member 47 pseudogene)
- FBXO31 (F-box protein 31)
- TNFSF12 (TNF superfamily member 12)
- ICOS (inducible T cell costimulator)
- BMP15 (bone morphogenetic protein 15)
- PIGZ (phosphatidylinositol glycan anchor biosynthesis class Z (Gwada blood group))
- NPFFR1 (neuropeptide FF receptor 1)
- IRAK4 (interleukin 1 receptor associated kinase 4)
- CDHR2 (cadherin related family member 2)
- LY6G5C (lymphocyte antigen 6 family member G5C)
- MTSS2 (MTSS I-BAR domain containing 2)
- IFT140 (intraflagellar transport 140)
- SLC1A6 (solute carrier family 1 member 6)
- ENO3 (enolase 3)
- WDR4 (WDR4 tRNA N7-guanosine methyltransferase non-catalytic subunit)
- NOL10 (nucleolar protein 10)
- NOCT (nocturnin)
- H3C11 (H3 clustered histone 11)
- PKD1L1-AS1 (PKD1L1 antisense RNA 1)
- HOXA6 (homeobox A6)
- TMEM212 (transmembrane protein 212)
- ADGRE2 (adhesion G protein-coupled receptor E2)
- FLCN (folliculin)
- PDE8B (phosphodiesterase 8B)
- AURKC (aurora kinase C)
- CCDC102B (coiled-coil domain containing 102B)
- LPAR4 (lysophosphatidic acid receptor 4)
- PTPN7 (protein tyrosine phosphatase non-receptor type 7)
- BRSK2 (BR serine/threonine kinase 2)
- CD82 (CD82 molecule)
- ZIC3 (Zic family zinc finger 3)
- P2RY13 (purinergic receptor P2Y13)
- IRF2BP1 (interferon regulatory factor 2 binding protein 1)
- ANP32A-IT1 (ANP32A intronic transcript 1)
- TENM4 (teneurin transmembrane protein 4)
- AMH (anti-Mullerian hormone)
- RBFOX1 (RNA binding fox-1 homolog 1)
- ATP1A3 (ATPase Na+/K+ transporting subunit alpha 3)
- AOC2 (amine oxidase copper containing 2)
- FGL1 (fibrinogen like 1)
- NT5M (5',3'-nucleotidase, mitochondrial)
- KANSL1L (KAT8 regulatory NSL complex subunit 1 like)
- KDM5C (lysine demethylase 5C)
- RAPSN (receptor associated protein of the synapse)
- MGP (matrix Gla protein)
- CYB5R2 (cytochrome b5 reductase 2)
- MAGEA3 (MAGE family member A3)
- CINP (cyclin dependent kinase 2 interacting protein)
- SEMA4D (semaphorin 4D)
- LINC00597 (long independently transcribed non-coding RNA 597)
- GRTP1 (growth hormone regulated TBC protein 1)
- LY6G6C (lymphocyte antigen 6 family member G6C)
- PACS1 (phosphofurin acidic cluster sorting protein 1)
- HRH2 (histamine receptor H2)
